fenbendazole
Homo sapiens, DSigDB

Evidence: expression signature from Connectivity Map microarrays

Down in HL60 cells (5):
- TUBB (tubulin beta class I)
- TUBA4A (tubulin alpha 4a)
- TUBB4B (tubulin beta 4B class IVb)
- PLA2G4A (phospholipase A2 group IVA)
- TUBB3 (tubulin beta 3 class III)

Up in HL60 cells (8):
CXCL8 FTH1 HBEGF IL10RA KYNU PLSCR1 TIMP1 TNFAIP6

Down in MCF7 cells (79):
- GINS4 (GINS complex subunit 4)
- RRN3P2 (RRN3 pseudogene 2)
- ATM (ATM serine/threonine kinase)
- SDHC (succinate dehydrogenase complex subunit C)
- CDK2 (cyclin dependent kinase 2)
- AAGAB (alpha and gamma adaptin binding protein)
- SPTLC2 (serine palmitoyltransferase long chain base subunit 2)
- ANAPC5 (anaphase promoting complex subunit 5)
- TOX4 (TOX high mobility group box family member 4)
- PKP3 (plakophilin 3)
- WNK1 (WNK lysine deficient protein kinase 1)
- LOC100653061
- SDF2L1 (stromal cell derived factor 2 like 1)
- LOC101060181
- SLC52A2 (solute carrier family 52 member 2)
- ZNF652 (zinc finger protein 652)
- RRN3P1 (RRN3 pseudogene 1)
- GTF2I (general transcription factor IIi)
- GATC (glutamyl-tRNA amidotransferase subunit C)
- LSS (lanosterol synthase)
- NPIPB4 (nuclear pore complex interacting protein family member B4)
- UBXN7 (UBX domain protein 7)
- NPIPB11 (nuclear pore complex interacting protein family member B11)
- LAMP1 (lysosome associated membrane protein 1)
- DHX9 (DExH-box helicase 9)
- CDH1 (cadherin 1)
- ACP2 (acid phosphatase 2, lysosomal)
- SKIL (SKI like proto-oncogene)
- GUSBP9 (GUSB pseudogene 9)
- GTF3C2 (general transcription factor IIIC subunit 2)
- DLG1 (discs large MAGUK scaffold protein 1)
- MCM4 (minichromosome maintenance complex component 4)
- ZNF611 (zinc finger protein 611)
- RRN3 (RNA polymerase I transcription factor RRN3)
- ZNF654 (zinc finger protein 654)
- DCAF11 (DDB1 and CUL4 associated factor 11)
- TRMT2B (tRNA methyltransferase 2B)
- CFDP1 (chromatin remodeling protein CFDP1)
- UNC45A (unc-45 myosin chaperone A)
- RNFT1 (ring finger protein, transmembrane 1)
- PLEC (plectin)
- TRA2B (transformer 2 beta homolog)
- PRKAG1 (protein kinase AMP-activated non-catalytic subunit gamma 1)
- GANAB (glucosidase II alpha subunit)
- GTF2H3 (general transcription factor IIH subunit 3)
- TCAF1 (TRPM8 channel associated factor 1)
- CCNE2 (cyclin E2)
- NPIPB5 (nuclear pore complex interacting protein family member B5)
- COPA (coat protein complex I subunit alpha)
- HMGB3P1 (high mobility group box 3 pseudogene 1)
- NCALD (neurocalcin delta)
- CDV3 (CDV3 homolog)
- PGF (placental growth factor)
- FUS (FUS DNA/RNA binding protein)
- NPIPB3 (nuclear pore complex interacting protein family member B3)
- MED18 (mediator complex subunit 18)
- HACD3 (3-hydroxyacyl-CoA dehydratase 3)
- TUBB2B (tubulin beta 2B class IIb)
- SPDYE2 (speedy/RINGO cell cycle regulator family member E2)
- GNL3L (G protein nucleolar 3 like)
- ATP2A3 (ATPase sarcoplasmic/endoplasmic reticulum Ca2+ transporting 3)
- SLC35E1 (solute carrier family 35 member E1)
- XPNPEP3 (X-prolyl aminopeptidase 3)
- HELLS (helicase, lymphoid specific)
- GOLGA4 (golgin A4)
- TUBB2A (tubulin beta 2A class IIa)
- MCL1 (MCL1 apoptosis regulator, BCL2 family member)
- XRCC2 (X-ray repair cross complementing 2)
- MPHOSPH8 (M-phase phosphoprotein 8)
- LOC613037
- NUMA1 (nuclear mitotic apparatus protein 1)
- XPO7 (exportin 7)
- ATP8B1 (ATPase phospholipid transporting 8B1)
- WDR1 (WD repeat domain 1)
- ZNF44 (zinc finger protein 44)
- WHR1 (winged helix repair factor 1)
- RNGTT (RNA guanylyltransferase and 5'-phosphatase)
- GUSBP3 (GUSB pseudogene 3)
- CENPI (centromere protein I)

Up in MCF7 cells (36):
MAFF SLC35E2A ATF3 JUN EGR1 AP2B1 LPIN1 BHLHE40 DDIT3 SPEN SEC23IP DDIT4 PLA2G4C SLC7A11 HMOX1 ZC3H7B TLR2 AP1S1 ICAM1 GDF15 IL6 NUPR1 PBX2 PPP3R1 MAP1B
PHLDA1 IL21R GGA3 FKBP10 TNFAIP3 RCC1 ETS2 ATF6B SOX9 DUSP4 ATXN1

Down in PC3 cells (4):
- NCALD (neurocalcin delta)
- TUBA4A (tubulin alpha 4a)
- TUBB (tubulin beta class I)
- TUBB3 (tubulin beta 3 class III)

Up in PC3 cells (14):
CDKN1A, CXCL2, CXCL3, CXCL8, DDIT3, DDIT4, DNAJB9, DUSP1, HERPUD1, HMOX1, IL11, IL6, INSIG1, PTGS2
